Experiment: FOSL1 KO MOUSE GSE43695 CREEDSID GENE 2302 DOWN
Species: Mus musculus (genes given as human orthologs)
Database: ChEA3 benchmark signatures
Content: genes that go down after a single transcription factor is knocked out, knocked down or overexpressed (GEO study)

Genes (302):
AAAS, ACKR1, ACKR3, ADAMTS4, ADGRE1, ADGRG5, AIF1, ANGPTL4, ANKRD1, ANLN, ANXA8, AOAH, APOBEC1, APOC2, APOD, APOE, AREG, ARG1, ARHGAP11A, ASF1B, ATF3, ATP8B1, AURKB, B4GALT5, B4GALT6,
BCL3, BDKRB1, BHLHE40, BIRC5, BRINP1, BST2, C1QA, C1QB, C1QC, C3AR1, CCDC80, CCL17, CCL2, CCL22, CCL3, CCL7, CCL8, CCN1, CCN4, CCNA2, CCNB1, CCNB2, CCNG1, CCR1, CCR2,
CCR5, CCR9, CD109, CD68, CD80, CD86, CDK1, CDKN1A, CEMIP, CENPE, CEP55, CERS3, CFB, CFP, CH25H, CHL1, CHRNA7, CHSY3, CKAP2, CLCA1, CLCA2, CLCN5, CLDN4, CLEC5A, COL1A1,
COL1A2, COL3A1, COL5A2, COL8A1, CORO2A, COTL1, CPXM1, CRCT1, CSF2RB, CSF2RBP1, CTSD, CTSS, CX3CR1, CXCL10, CXCL13, CXCL14, CXCL9, CYP7B1, CYTH4, DBN1, DCSTAMP, DDIAS, DDX60, DHX58, DISP2,
E2F8, EDA2R, EGR1, EGR2, EIF2AK2, ELN, EMILIN1, EMILIN2, ENC1, EREG, F13A1, FAM110D, FBLIM1, FCGR2B, FCGR3A, FGF2, FKBP5, FN1, FOLR2, FSCN1, FST, FSTL1, GADD45G, GAS2L3, GAS7,
GATM, GBP5, GDA, GDF15, GFPT2, GJB4, GLA, GNA15, GPNMB, GPR176, GPR35, GTSE1, HAL, HAS2, HAVCR2, HCN1, HEXB, HMOX1, HPGDS, IFI44, IFI44L, IFIT1, IFIT3, IGF1, IL1R2,
IL1RN, IL2RA, IL6, INHBA, IRF7, IRGM, ISG15, ITGA5, ITGAE, ITGAM, KDELR3, KRT18, LAIR1, LAMA1, LAT2, LGALS1, LGALS3, LGALS3BP, LGMN, LHFPL2, LIF, LILRB4, LITAF, LOX, LRRC25,
LTBP2, LY6G6C, LY86, MAFB, MASTL, MBOAT1, MEDAG, MEST, MGP, MILR1, MKI67, MLKL, MMP12, MMP13, MMP14, MMP19, MMP3, MMP8, MNDA, MS4A4A, MS4A7, MSR1, MT1A, MT2A, MTHFD2,
MX1, MX2, MYC, NCAPG2, NEK6, NLGN2, NNMT, NPL, OAS2, OAS3, OASL, ORM1, OSMR, P2RY6, P4HA3, PAPPA, PGF, PHLDA1, PHLDA3, PI15, PLA1A, PLAC8, PLAU, PLD4, PLEKHO2,
PLK1, PODN, PPA1, PPP1R13L, PRG4, PRR11, PRRG4, PSRC1, PTAFR, PTGER4, PTGES, RAB3IL1, RAP2B, RGS16, RNF213, RSAD2, RTP4, S100A14, S100A4, SAA3P, SAA4, SBNO2, SCARB1, SELP, SERPINE1,
SERPINE2, SESN2, SFN, SFRP1, SGO2, SH3BP2, SH3PXD2B, SIGLEC1, SLAMF9, SLC11A1, SLC19A2, SLC29A3, SLC37A2, SLC39A14, SLC4A11, SLC7A5, SLC7A8, SNAI1, SOCS3, SPP1, SPRR1A, STAT2, STING1, SYT12, TAP1,
TARM1, TBC1D2, TFPI2, TGFBI, TGM1, THBS1, TIMP1, TLR9, TM4SF19, TNC, TNFRSF10B, TNFRSF12A, TNFSF18, TNFSF9, TNIP3, TPX2, TREM2, TSPAN4, TUBB6, UBE2C, USP18, VAV1, VCAN, VSIG4, XAF1,
ZBP1, ZRANB3
